CPC013 NPC 24H-BRD-K76236182-10.0
Homo sapiens, Enrichr library LINCS L1000 Chem Pert

Set type: genes differentially expressed after treatment with a drug or compound
Resource: https://clue.io/

Up-regulated or higher (82):
- ACAA2 (acetyl-CoA acyltransferase 2)
- ACD (ACD shelterin complex subunit and telomerase recruitment factor)
- AFF1 (ALF transcription elongation factor 1)
- ANK2 (ankyrin 2)
- ANXA2P1 (annexin A2 pseudogene 1)
- ANXA2P2 (annexin A2 pseudogene 2)
- AOX1 (aldehyde oxidase 1)
- APAF1 (apoptotic peptidase activating factor 1)
- APOOL (apolipoprotein O like)
- ARFGAP1 (ARF GTPase activating protein 1)
- ARHGAP11A (Rho GTPase activating protein 11A)
- ARHGAP19 (Rho GTPase activating protein 19)
- ATP6V0E1 (ATPase H+ transporting V0 subunit e1)
- BCKDHB (branched chain keto acid dehydrogenase E1 subunit beta)
- BMP8A (bone morphogenetic protein 8a)
- BTF3P11 (basic transcription factor 3 pseudogene 11)
- CACNB2 (calcium voltage-gated channel auxiliary subunit beta 2)
- CCDC144A (coiled-coil domain containing 144A)
- CD4 (CD4 molecule)
- CDH3 (cadherin 3)
- COPS7B (COP9 signalosome subunit 7B)
- COPZ1 (coat protein complex I subunit zeta 1)
- CTRB2 (chymotrypsinogen B2)
- CTSL (cathepsin L)
- DDX27 (DEAD-box helicase 27)
- DECR2 (2,4-dienoyl-CoA reductase 2)
- DHRS12 (dehydrogenase/reductase 12)
- DHX9 (DExH-box helicase 9)
- DPT (dermatopontin)
- EI24 (EI24 autophagy associated transmembrane protein)
- FAM50A (family with sequence similarity 50 member A)
- GNAI2 (G protein subunit alpha i2)
- GOLGA1 (golgin A1)
- HDGFL3 (HDGF like 3)
- HUS1 (HUS1 checkpoint clamp component)
- IGHM (immunoglobulin heavy constant mu)
- IL16 (interleukin 16)
- INF2 (inverted formin 2)
- ING1 (inhibitor of growth family member 1)
- INKA2 (inka box actin regulator 2)
- INTS9 (integrator complex subunit 9)
- ITGA8 (integrin subunit alpha 8)
- ITPR1 (inositol 1,4,5-trisphosphate receptor type 1)
- KBTBD11 (kelch repeat and BTB domain containing 11)
- KCNK5 (potassium two pore domain channel subfamily K member 5)
- KDM4B (lysine demethylase 4B)
- MLEC (malectin)
- MTCL1 (microtubule crosslinking factor 1)
- MTF2 (metal response element binding transcription factor 2)
- NPAS2 (neuronal PAS domain protein 2)
- NPEPL1 (aminopeptidase like 1)
- NR3C1 (nuclear receptor subfamily 3 group C member 1)
- NTRK1 (neurotrophic receptor tyrosine kinase 1)
- NUBP2 (NUBP iron-sulfur cluster assembly factor 2, cytosolic)
- ODR4 (odr-4 GPCR localization factor homolog)
- P2RY2 (purinergic receptor P2Y2)
- P4HA2 (prolyl 4-hydroxylase subunit alpha 2)
- PDE3B (phosphodiesterase 3B)
- PDGFRL (platelet derived growth factor receptor like)
- PGGHG (protein-glucosylgalactosylhydroxylysine glucosidase)
- PIN1P1 (peptidylprolyl cis/trans isomerase, NIMA-interacting 1 pseudogene 1)
- PKLR (pyruvate kinase L/R)
- POGLUT2 (protein O-glucosyltransferase 2)
- POLG2 (DNA polymerase gamma 2, accessory subunit)
- PPFIBP1 (PPFIB scaffold protein 1)
- PPP1R14B (protein phosphatase 1 regulatory inhibitor subunit 14B)
- PPP2R5D (protein phosphatase 2 regulatory subunit B'delta)
- PREPL (prolyl endopeptidase like)
- PRKCI (protein kinase C iota)
- PSG1 (pregnancy specific beta-1-glycoprotein 1)
- REEP4 (receptor accessory protein 4)
- RPA1 (replication protein A1)
- RREB1 (ras responsive element binding protein 1)
- SOX11 (SRY-box transcription factor 11)
- SRCAP (Snf2 related CREBBP activator protein)
- TAF6 (TATA-box binding protein associated factor 6)
- TBC1D1 (TBC1 domain family member 1)
- TM4SF1 (transmembrane 4 L six family member 1)
- WNT7A (Wnt family member 7A)
- WSB2 (WD repeat and SOCS box containing 2)
- XK (X-linked Kx blood group antigen, Kell and VPS13A binding protein)
- ZSCAN18 (zinc finger and SCAN domain containing 18)

Down-regulated or lower (44):
ADAM3A, ADCY2, AKR1C1, ANKFY1, ASGR2, BHLHE41, C6orf62, CD27, COPZ2, CYB5B, DHRS9, DIAPH1, DKFZP547G183, EED, FAM149B1, FAS, FOXO3, GABRA4, HNRNPL, IL1B, ISL1, LRRC15, PLSCR1, POLR1HASP, SLC2A6,
STAT5B, URI1, UTP25, ZNF783, ZNF79, ZNF839, ZNF84, ZNHIT1, ZNHIT2, ZNHIT3, ZNHIT6, ZNRF4, ZP2, ZPBP, ZRSR2, ZSCAN12, ZSCAN16, ZYX, ZZEF1
